# Trichloroethane-3000 mg/kg in Water-Rat-Liver-1d

Organism: Rattus norvegicus
Source: Enrichr library DrugMatrix
Set type: genes differentially expressed in rat or human cells and tissues after a compound
Resource: https://ntp.niehs.nih.gov/drugmatrix/

Up-regulated or higher (307):
Ndufb8, Azgp1, Tcp1, Hexa, Aldh3a2, Klf15, Dusp11, Myc, RGD1565889, Ilk, Dhtkd1, Nptxr, Cyp51, Sult1a1, Hsd17b12, Decr1, Ccdc126, Gls2, Ehhadh, Pcsk7, Ntmt1, Ung, Zfp189, Ppp1cc, Amacr,
Med21, Sars1, Fmo5, Ndufa5, Emc3, Rpsa, Slc27a2, Tmed7, Faap24, Selenof, Mgat2, Abcb6, Pfdn5, Sult1e1, Mfsd2a, Camk1, Cdo1, Hsd17b2, C5h1orf50, Cyp2c11, Yrdc, Uso1, Cpn1, Gtf2h5, Rps15,
Sdf2l1, Plrg1, Cyp2a2, Akr1c14, Dram2, Selenow, Usp3, Ebp, Asgr2, Map2k5, Cyp2e1, Col18a1, Mgat4b, Pnpt1, Ciao2a, Serpind1, Rnf139, Babam2, Apoa2, Zfp354a, Furin, Gpat4, Ugp2, Fahd1, Mrpl9,
Hspa5, Csad, Slc46a1, LOC679725, Cmc1, Hspa8, Naxd, Tst, Rab11a, Papss1, Bloc1s2, Klkb1, Adra2b, Fth1, Nubp1, Rbis, Puf60, Pld2, Hadhb, Cd302, Pfdn1, Alas1, Polr1h, Bet1, Chrac1,
Cbfb, Agxt2, Fcna, Pklr, Bsg, Grpel1, Tbca, Stmp1, Kansl1l, Ostf1, Fbp1, Sft2d1, Os9, Ces1e, Fmo3, Tm9sf2, Clu, Lcat, Psme1, Aadac, Cyp3a18, Kmt2b, Hnrnpm, Khk, Cyp7a1,
Arf5, Psmb7, Baat, Timm10, Mrpl14, Acadm, Inmt, Slc25a10, Slco2b1, Lamtor1, Pop5, Sdc2, Usp5, Slc2a2, Stac3, Pdcd6ip, Orm1, Mpc1, Calm2, Aspg, Rpl39, Rps6, Hacl1, Polr2i, Sc5d,
Gnpnat1, Clk4, Tmem14c, Ppp4r3a, Isca2, Mrps5, Cpb2, Mag, Comt, Echs1, Gnmt, Mat2b, Slc10a1, Nlgn2, Slc31a2, Fabp7, Acox2, Herpud1, Inhbe, Usp2, Abcc6, Psmd3, RT1-Da, Acox1, Rdh16,
Ftcd, Hao2, Phpt1, Bola1, Eef1b2, Serpina3m, C4bpb, Stbd1, Vps25, Smad5, Pdia4, Sds, Dio1, Atp5mc2, C3, Selenop, Nr0b2, Hoga1, Hrg, Nr1i2, Msmo1, Hmgcr, Rcl1, Hpn, Cox7b,
Sar1b, Eif2s1, C1h11orf58, Lrp11, Bri3, SULT1C1, Pbld1, Serpina11, Dnaja2, Ttn, Tmem256, Tmbim6, Tnfsf12, Rpl6, Popdc2, Rpl10, Dmac1, Psmb3, Rpl10a, Stat2, Cyp3a23-3a1, Ahcy, Tmed2, Cyp2c22, Ugt2b15,
Serping1, Abcb11, Abcc2, Ube2b, Dpyd, Acadvl, Cmbl, Rnh1, Cox5a, Jade1, Sec23b, Hspe1, Cbr4, Ibsp, Prodh2, Tmem223, Npc2, Shmt2, Hspb8, Serpina3n, Rps17, Cldn3, Nherf1, Psmb4, Glyatl2,
C4bpa, Dnajc15, Mtarc2, Psma6, Serpina10, Vps29, Tat, Lrp1, Dapk1, Cebpa, Ang, Mrps23, Pck1, Hp, Pnp, Klc4, C18h18orf32, RGD1561181, Txndc15, Wfdc2, Commd6, P4hb, Acly, Polg2, Uox,
Hprt1, Actl6a, Crem, Cyp4f6, Pgrmc1, Eci3, Mrpl15, Tsku, Erlin1, Naxe, Fasn, Slc37a4, Dph3, Atp5pb, Eif4a1, Mat1a, Enpp2, Lactb2, Plg, Mvd, Churc1, Gc, Higd2a, Numb, Slpi,
Cnpy3, Pah, Ces1c, Cp, Ube2l6, Tmt1a, Mbl1

Down-regulated or lower (293):
Apoa5, Pttg1ip, Psme4, Cth, Ebpl, Stt3b, Vdac3, Acp2, Rnf19a, Rnase4, Akr1a1, Ldhal1, Shfl, Rpl18, Atp5f1a, Serf2, Gbe1, Ei24, C9, Eif2b4, Hsd3b7, Znrf1, Acsm2, Phb2, Psme2,
Gstm1, Gsta3, Lhpp, Rheb, Chchd3, Slc40a1, Apcs, Rbp1, Rad23b, Aif1, Rarres2, Fh, Pon2, Fgb, Ugdh, Rps11, Notch2, RGD1565157, Cavin3, Pemt, Tmem205, Atp5mc1, Fetub, Dlc1, Parp16, Secisbp2l,
Timm23, Mtarc1, Plau, Cyp1a2, Acat1, Fbxw5, Mogs, G0s2, Vegfa, Prodh1, Ndufb7, LOC685548, Srd5a1, Pgk1, Tfrc, Emc10, Esd, Cdipt, Urah, Rrbp1, Adh1c, Uqcrh, Ddc, Acss2, G6pc1,
Pts, Ca3, Msl2, Arg1, Arhgef19, Ldha, Sdhb, Mpnd, Ttc13, Osbpl9, Ndufa3, Gsta2, Aadat, Proc, Vkorc1, Bach1, Park7, Glul, RT1-DMb, Peli1, Rcbtb2, Rnf10, Sdf4, Taldo1, Nipsnap3a,
Lypla1, Rps8, S100b, Bckdhb, Vtn, Plbd2, Nfib, Ccz1, Ssr2, Pdia5, Cdh1, Wbp2, Spp2, Sigmar1, Gstt3, Vps51, Ndufb11, Prelid1, Nme2, Larp7, Carhsp1, Tmem176a, Abhd8, Rpl12, Nfe2l2,
Ccl6, Mgst1, Echdc1, Cdkn1a, Psmg1, Chka, Pdia3, Rpl32, Pon1, Gk, Psma4, Pxmp2, Adora3, Plpp3, Tpt1, Apoa1, Anp32a, Snx3, Akap4, Fundc1, Aox1, Pecr, Tsen34, Abhd17c, Slc7a12,
Itih4, Uqcrc2, Abi1, Akr7a3, Ephx1, Cdc42, Reep6, Zfyve21, Serbp1, Lman1, Slc25a20, Gspt1, Msrb1, Mrps7, Tmem135, Wbp1l, Pacc1, Cdh17, Cfi, Uba2, Itpa, Ndufs2, Atp5f1c, C1qbp, Dnajc3,
Kcna2, Anapc5, Micos10, Pabir1, F10, Scp2, Rps3a, Acadl, Ubl3, Swi5, Bmal1, Pcbp1, Mdh2, C13h1orf115, Mrfap1, Acaa2, Uqcc2, Sod2, Tln2, Prph, Fabp1, Enpp3, Zfp36l1, Apoe, Marchf6,
Ndufb10, Chpt1, Gda, Nt5e, Ccdc47, Tmcc2, Tubb4b, Tmem97, A2m, Insig2, Cideb, Gamt, Grhpr, Alb, Aldh6a1, Pigr, Nrep, Lamp2, Lrpprc, Txnip, Rbbp7, Tsc22d1, Rps20, Upb1, Rpl21,
Adtrp, Sert1, Stmn1, Cxxc5, Otc, Acta2, Copb2, Avpr1a, Mif, Rpl23, Eef2, Sod1, Gchfr, Etfb, Creg1, Arl8b, Tspan12, Dgat2, Laptm4b, Kynu, Nipsnap1, Fbxo9, Mpp1, Clpx, Alas2,
Xpo7, Tspan31, Pnrc1, Ndufb5, Atp6ap2, Serpina3c, Inpp5b, Cops9, Immt, Gpha2, Osgin1, Ppp1r3c, Cd74, St3gal6, Kank1, Bkgd, Tmed9, Asgr1, Tagln2, Prdx1, Mrps35, RGD1563521, Hmgn1, Mtch2, C2,
Snw1, Rrp7a, Mxd4, Pgam1, C1qb, Lypla2, RGD1309362, Nit1, Atp5f1d, Pmvk, Rida, Ppa1, Cd14, Pgap6, Idi1, Mier1, Itih3
